# U2AF1 (DataSet_02_97)

Organism: Homo sapiens
Source: KnockTF
Method: differential expression after knockdown or knockout of a transcription factor or cofactor; direction is not given

Most changed genes, in the source's order (500):
DPYS, LAMA2, MMP10, MMP3, ELMO1, ANXA1, SPOCK1, IFI44L, MCTP1, PELI2, PDE6B, ARC, PIGR, HIF3A, CYP26A1, YPEL4, TMC5, THSD4, GPBAR1, PRDM1, ARHGEF33, PRSS12, SFMBT2, RETREG1, IGFBP5,
DLGAP3, ANKRD44, COL21A1, CD96, UGT2B15, USH1C, MICAL2, SULT1E1, RBP2, MYH1, DGKI, EXTL1, TLR4, NOSTRIN, FOXD1, NHS, SPINK5, GSTA2, BNIP5, ANGPT2, FBN3, NTN3, COL3A1, HSPB8, SAMD5,
LOC100132215, LIPH, PIP5KL1, NELL2, BMP2, CPO, HTR3B, HPGD, STOX2, MUC12, EPHB3, PSG7, ADH1B, PTPRN, PLCB4, LEFTY1, EID3, IRS2, FREY1, SLC22A1, IL33R, PSG9, STAB1, RASEF, GPC5,
VGLL3, MAFB, SELPLG, MAP2, SSBP2, MDFI, SLC8A2, CASQ1, SCN5A, CCL5, LINC01816, CES1P1, SPNS3, CHADL, FAM47E, ARHGDIB, CIMAP1D, HOXA11, SYCP3, ALDOB, GDA, BATF, DIPK1B, PCNX2, ZNF418,
FNTB, RASA4, AQP3, TRIM31, BGN, WNT6, MST1R, C1QTNF4, GRIN1, SHC4, SNAI3, C9orf57, MYO15A, TULP2, UPK1A, SAXO5, KCNJ16, CYP3A5, ARMH1, IQCH, PPP1R1C, NHERF4, SEZ6, ARHGAP28, FOXN1,
DNAH6, CTCFL, TMOD4, ATP8B5P, NXPH4, JAG2, PPIL6, ZACN, RGS2, GEM, FHL1, FBLN7, CHRNA2, CYP2B6, NAV3, MAF, TSPAN32, TEX14, DKK4, HOXA10, AGR2, HYDIN, GPR162, CYP24A1, GDF9,
DUSP5, ADAMTS1, TIE1, IGFBP6, ZIC2, C6orf141, VPS35L, CST4, SEC14L5, C1orf21, NCAN, MYH15, GOLGA7B, DPYSL5, DES, RASA3, SYCP2, DNM3, VAMP1, ADAM32, KRT12, LRRK1, DDR2, CUBN, TINAG,
NFATC4, LRATD1, EGR3, OSBPL1A, BANK1, LIMCH1, ARHGAP22, FGFBP2, PRICKLE2, EGR2, NR4A2, KLF5, CD27, CILP2, IL15, KEL, WNT7B, OAZ3, ARL14, OTC, TM4SF18, CCR7, TNNT1, RIMBP2, TLE2,
VSIG1, PXDN, PRAM1, GABPB2, PTGES, CPT1C, CALML6, DSCAML1, MAP3K5, LOC388242, TEKT3, CLIP4, CSRP2, HMGCS2, FUT1, APOBEC3H, FA2H, LYSMD2, LOXL3, WDR54, JPH2, CDH3, CACNG4, GRID1, EFNB2,
ODAD1, DUSP10, DSEL, SLC30A3, FAM171B, BTNL9, CTSF, B3GNT4, ESPNP, CA9, STRA6, CCDC73, NR4A3, RASD1, HTR1D, GUCY2C, FSIP1, LHFPL5, FLJ42393, TTYH1, LOC200772, ABCA6, PAPSS2, NLRC4, CAMKV,
ZNF582, SPINK4, SLC25A34, PANX2, ITGA2B, CDYL2, LOC100133920, CLEC4A, C1QTNF1, ZNF280A, CPA5, ATP4A, SLC1A1, COL12A1, CPXM2, GALNT6, ANKRD53, NCAM2, AFF2, CSPG4, ZNF843, LDLRAD2, ARHGEF35, FER1L4, SLC13A3,
AGXT, TBX19, TNNI3, BTN1A1, SERPINB8, TMEM278, ENTPD2, FMO4, RARB, GFPT2, CDKN2B-AS1, CRISPLD1, LCN8, CCL22, LCN2, ACTG2, ADH1A, DPEP1, SLC22A7, TJP3, SLC22A17, WDR86, ADRA2C, BAAT, RAB27B,
SLC4A4, LRP2, SPEF1, RIPOR2, FLRT1, RNASEL, PLCXD3, NEURL1B, FAM169BP, SLC17A8, CDC42EP5, KCNN4, HABP2, TM4SF19, ZNF829, SIGIRR, LY6D, PDE2A, CTNNA2, ANO4, VXN, MN1, OR1F2P, SPIB, MYCBPAP,
NRTN, EFNB3, QPCTL, SLC12A3, ZFP91-CNTF, TTR, SLC6A16, ASB4, LOXL1, MFNG, TSPAN8, SLC67A1-AS, UGT2B11, EIF4EBP3, SNAI2, TSC22D3, CACNA1G, TBXA2R, TRPM3, MEFV, OTOF, ENAM, ZAN, ME3, EGFLAM,
BMPER, KCNK5, LMO1, EPB42, ANKK1, CHST11, VAT1L, CYP7B1, KCNH6, ABCA13, FAM131C, PCDHGC4, PAK6, ZBTB43, PPFIA4, ZC3H12D, CATSPER2P1, MUC13, PBX1, PNMA2, FUT3, ROBO4, RASGRP3, KCNJ11, B3GNT7,
CLEC4M, RANBP3L, FHDC1, CACHD1, MAST1, DAPK2, SLC29A2, PCP4L1, EMILIN3, GCNT3, MDFIC, NCF2, FOLR1, IL36R, COX4I2, CPM, GPR156, CCBE1, CYRIA, S100A5, PMEPA1, PSG4, LETM2, NRGN, TMEM40,
RHOV, ULBP1, LRRIQ1, DNASE1L3, LCTL, CSTA, CD160, GATA5, SLCO2A1, OTOAP1, JUN, TMEM145, FCGBP, SLC17A4, APOA4, BICDL1, UPP2, CTRB2, C3orf52, MXD1, STRC, OVGP1, RUNX2, ABCG1, PALM,
IFITM1, CCN6, GPC2, OVOL2, INA, DAGLA, GRIP1, ADPRH, HBEGF, MSLN, F2RL1, NOTCH3, H3C3, IGLON5, MECOM, PTP4A3, PHF21B, CAMK2A, CABP7, KLHDC7B, SEC14L4, CNTN4, CABP1, MATN1, VANGL2,
DNAAF8, DLGAP1, ARSJ, TNFSF15, KIRREL1, KCNH8, CALHM1, INSIG1, TTC41P, CPS1, GIPR, PPP1R3B, IL18, CMPK2, CARD6, INHA, KBTBD8, CYP39A1, KISS1R, CORO6, CPNE7, B4GALNT4, BHMT, H1-6, SOCS2,
KYAT1, CPLX2, PPP1R1B, CBY2, SYT15, UGT1A3, FADS1, ALDH3A1, PID1, CCDC154, CCDC81, RAB6B, GDF1, EGR4, UCP3, HOXB7, GHRLOS, POLN, IGFBP1, AK7, TAGLN3, TMEM52, SOX8, SLC1A3, CYP2C18
